# BRD-K10705233_GW405833 hydrochloride_A375_24.0_h_40.0_um

Organism: Homo sapiens
Source: Harmonizome dataset LINCS L1000 CMAP Signatures of Differentially Expressed Genes for Small Molecules
Set type: small molecule perturbation
Association: gene-small molecule associations by differential expression of gene following small molecule perturbation
Measurement: gene expression by L1000 assay

Increased expression (117):
- 1060P11.3
- AARS1 (alanyl-tRNA synthetase 1)
- ACAT2 (acetyl-CoA acetyltransferase 2)
- AHNAK2 (AHNAK nucleoprotein 2)
- ALDH3A2 (aldehyde dehydrogenase 3 family member A2)
- ALDOC (aldolase, fructose-bisphosphate C)
- ANK2 (ankyrin 2)
- ARHGEF2 (Rho/Rac guanine nucleotide exchange factor 2)
- ASNS (asparagine synthetase (glutamine-hydrolyzing))
- ASS1 (argininosuccinate synthase 1)
- ATF3 (activating transcription factor 3)
- BCL2A1 (BCL2 related protein A1)
- C14orf132 (chromosome 14 open reading frame 132)
- C1orf116 (chromosome 1 open reading frame 116)
- CADM1 (cell adhesion molecule 1)
- CARS1 (cysteinyl-tRNA synthetase 1)
- CD55 (CD55 molecule (Cromer blood group))
- CDKN1A (cyclin dependent kinase inhibitor 1A)
- CEACAM6 (CEA cell adhesion molecule 6)
- CEMIP (cell migration inducing hyaluronidase 1)
- CHAC1 (ChaC glutathione specific gamma-glutamylcyclotransferase 1)
- CHI3L1 (chitinase 3 like 1)
- CLEC2B (C-type lectin domain family 2 member B)
- CRABP2 (cellular retinoic acid binding protein 2)
- CTH (cystathionine gamma-lyase)
- CTSA (cathepsin A)
- CTSD (cathepsin D)
- CTSL (cathepsin L)
- CYP51A1 (cytochrome P450 family 51 subfamily A member 1)
- DDC (dopa decarboxylase)
- DDIT3 (DNA damage inducible transcript 3)
- DDIT4 (DNA damage inducible transcript 4)
- DDR2 (discoidin domain receptor tyrosine kinase 2)
- DHCR24 (24-dehydrocholesterol reductase)
- DHCR7 (7-dehydrocholesterol reductase)
- DNAJC12 (DnaJ heat shock protein family (Hsp40) member C12)
- ETS2 (ETS proto-oncogene 2, transcription factor)
- FADS1 (fatty acid desaturase 1)
- FADS2 (fatty acid desaturase 2)
- FDFT1 (farnesyl-diphosphate farnesyltransferase 1)
- FDPS (farnesyl diphosphate synthase)
- FXYD3 (FXYD domain containing ion transport regulator 3)
- GLRX (glutaredoxin)
- GNPDA1 (glucosamine-6-phosphate deaminase 1)
- GPR137B (G protein-coupled receptor 137B)
- GPX2 (glutathione peroxidase 2)
- GREM1 (gremlin 1, DAN family BMP antagonist)
- GSN (gelsolin)
- GULP1 (GULP PTB domain containing engulfment adaptor 1)
- HMGCR (3-hydroxy-3-methylglutaryl-CoA reductase)
- HMGCS1 (3-hydroxy-3-methylglutaryl-CoA synthase 1)
- HMOX1 (heme oxygenase 1)
- HSD17B7 (hydroxysteroid 17-beta dehydrogenase 7)
- IDH1 (isocitrate dehydrogenase (NADP(+)) 1)
- IDI1 (isopentenyl-diphosphate delta isomerase 1)
- IGFBP2 (insulin like growth factor binding protein 2)
- IGFBP3 (insulin like growth factor binding protein 3)
- IL1B (interleukin 1 beta)
- IL1R1 (interleukin 1 receptor type 1)
- IL1RN (interleukin 1 receptor antagonist)
- INHBA (inhibin subunit beta A)
- INSIG1 (insulin induced gene 1)
- ISG20 (interferon stimulated exonuclease gene 20)
- KCNJ2 (potassium inwardly rectifying channel subfamily J member 2)
- KRT15 (keratin 15)
- LDLR (low density lipoprotein receptor)
- LSS (lanosterol synthase)
- ME1 (malic enzyme 1)
- MLLT11 (MLLT11 transcription factor 7 cofactor)
- MLPH (melanophilin)
- MME (membrane metalloendopeptidase)
- MSMO1 (methylsterol monooxygenase 1)
- MVP (major vault protein)
- NEAT1 (nuclear paraspeckle assembly transcript 1)
- NPC1 (NPC intracellular cholesterol transporter 1)
- NQO1 (NAD(P)H quinone dehydrogenase 1)
- NR1H2 (nuclear receptor subfamily 1 group H member 2)
- NUPR1 (nuclear protein 1, transcriptional regulator)
- PCK2 (phosphoenolpyruvate carboxykinase 2, mitochondrial)
- PEG3 (paternally expressed 3)
- PIR (pirin)
- POLD4 (DNA polymerase delta 4, accessory subunit)
- PRUNE2 (prune homolog 2 with BCH domain)
- PSD3 (pleckstrin and Sec7 domain containing 3)
- PTGS1 (prostaglandin-endoperoxide synthase 1)
- PYCARD (PYD and CARD domain containing)
- RBCK1 (RANBP2-type and C3HC4-type zinc finger containing 1)
- RRAGD (Ras related GTP binding D)
- RUBCNL (rubicon like autophagy enhancer)
- SARS1 (seryl-tRNA synthetase 1)
- SC5D (sterol-C5-desaturase)
- SCD (stearoyl-CoA desaturase)
- SCG5 (secretogranin V)
- SCGB1D2 (secretoglobin family 1D member 2)
- SDC1 (syndecan 1)
- SLC67A1 (solute carrier family 67 member 1)
- SLC7A11 (solute carrier family 7 member 11)
- SMPDL3A (sphingomyelin phosphodiesterase acid like 3A)
- SNCA (synuclein alpha)
- SPON2 (spondin 2)
- SQLE (squalene epoxidase)
- SQSTM1 (sequestosome 1)
- STX4 (syntaxin 4)
- TFAP2A (transcription factor AP-2 alpha)
- TGFBR3 (transforming growth factor beta receptor 3)
- THBD (thrombomodulin)
- TIPARP (TCDD inducible poly(ADP-ribose) polymerase)
- TM7SF2 (transmembrane 7 superfamily member 2)
- TMEM41B (transmembrane protein 41B)
- TPP1 (tripeptidyl peptidase 1)
- TRIB3 (tribbles pseudokinase 3)
- TRIM2 (tripartite motif containing 2)
- TXNRD1 (thioredoxin reductase 1)
- UCHL1 (ubiquitin C-terminal hydrolase L1)
- VAT1 (vesicle amine transport 1)
- VEGFA (vascular endothelial growth factor A)
- WIPI1 (WD repeat domain, phosphoinositide interacting 1)

Decreased expression (158):
KIF2C, CDKN3, DEPDC1, FANCI, NCAPG2, MARCKS, SHCBP1, EZH2, FOXM1, TMPO, MCM4, DLGAP5, HJURP, BIRC5, H2AX, SPDL1, ASF1B, SRSF2, ATAD2, TYMS, SKP2, TPM1, RBM14, MCM3, UBE2C,
KPNA2, CKS1B, NME4, BCLAF1, CLU, ZWILCH, EXO1, KIF11, FAM111A, FEN1, HMGN3, PRC1, CENPU, NEK2, MCM10, ARHGDIB, SMC4, BUB1, RGS2, USP7, ESPL1, PBK, LSM3, FSTL1, FKBP5,
CDCA3, RBM3, CDCA8, COL4A1, SPC25, NCAPG, TACC1, RFWD3, DONSON, EPB41L2, IGFBP7, NDC80, CCNE2, EFHD1, MKI67, RACGAP1, PLK4, NR2F2, MAD2L1, GTSE1, HMGB2, NCAPH, PSRC1, ASPM, CEP55,
PODXL, KIF14, SPAG5, HMMR, CAV1, HADH, AURKA, CDC6, MSH2, KIF15, HSPA14, TCF4, FBXO5, NUSAP1, CHAF1B, TPX2, MCM7, E2F8, KIF18B, UBE2S, RAD51, CCNA2, MELK, STMN1, PLK1,
POLE2, PCLAF, TMEM97, SMC2, HMGB1, CENPE, FGFR3, KIF4A, MCM5, H4C3, GINS1, PLBD1, PRIM1, TK1, SRSF7, RAD21, NUP210, LIG1, VRK1, PIMREG, HOXC6, CDT1, SNRPA, KIF20A, DTL,
OIP5, MYBL1, CDC25A, CDC45, DDHD2, CCNF, CCNB2, SKA1, SFPQ, LMNB2, CENPF, GINS2, MYBL2, KIF23, KIF18A, MCM2, COL4A2, TRIP13, TTK, CHAF1A, RRM2, RFC3, TOP2A, CENPA, TACC3,
CKAP2, SUV39H1, ZWINT, MPHOSPH9, SRSF3, NCAPD2, AURKB, CDK1
